# Relugolix_NCI-H2122

Organism: Homo sapiens
Source: Harmonizome dataset Tahoe Therapeutics Tahoe 100M Perturbation Atlas
Set type: drug perturbation
Association: gene-drug perturbation associations by differential expression of gene following drug perturbation
Measurement: gene expression by RNA-seq

Relugolix perturbation in NCI-H2122 cell line (Tahoe Therapeutics)

Increased expression (100):
- IMMP2L (inner mitochondrial membrane peptidase subunit 2)
- SAMD4A (sterile alpha motif domain containing 4A)
- STC1 (stanniocalcin 1)
- TM4SF1 (transmembrane 4 L six family member 1)
- GAPDH (glyceraldehyde-3-phosphate dehydrogenase)
- FN1 (fibronectin 1)
- ELL2 (elongation factor for RNA polymerase II 2)
- LAMC2 (laminin subunit gamma 2)
- KYNU (kynureninase)
- PRELID2 (PRELI domain containing 2)
- ITGA2 (integrin subunit alpha 2)
- HMGA2 (high mobility group AT-hook 2)
- NAMPT (nicotinamide phosphoribosyltransferase)
- GOLGA4 (golgin A4)
- AKAP12 (A-kinase anchoring protein 12)
- ASPH (aspartate beta-hydroxylase)
- EGFR (epidermal growth factor receptor)
- MT2A (metallothionein 2A)
- VIM (vimentin)
- SEMA3C (semaphorin 3C)
- FNDC3B (fibronectin type III domain containing 3B)
- AHR (aryl hydrocarbon receptor)
- CXCL8 (C-X-C motif chemokine ligand 8)
- FNDC3A (fibronectin type III domain containing 3A)
- ASH1L (ASH1 like histone lysine methyltransferase)
- PKM (pyruvate kinase M1/2)
- ARHGAP5 (Rho GTPase activating protein 5)
- MEIS1 (Meis homeobox 1)
- ENO1 (enolase 1)
- MAGI2 (membrane associated guanylate kinase, WW and PDZ domain containing 2)
- PPP2R2C (protein phosphatase 2 regulatory subunit Bgamma)
- RICTOR (RPTOR independent companion of MTOR complex 2)
- DCBLD2 (discoidin, CUB and LCCL domain containing 2)
- CLTC (clathrin heavy chain)
- THSD4 (thrombospondin type 1 domain containing 4)
- CALM2 (calmodulin 2)
- RASSF8 (Ras association domain family member 8)
- STAT3 (signal transducer and activator of transcription 3)
- SPTBN1 (spectrin beta, non-erythrocytic 1)
- RUNX1 (RUNX family transcription factor 1)
- ABL2 (ABL proto-oncogene 2, non-receptor tyrosine kinase)
- BPTF (bromodomain PHD finger transcription factor)
- FMNL2 (formin like 2)
- AKAP9 (A-kinase anchoring protein 9)
- DTNA (dystrobrevin alpha)
- RPS8 (ribosomal protein S8)
- PPARD (peroxisome proliferator activated receptor delta)
- FTL (ferritin light chain)
- ATP13A3 (ATPase 13A3)
- HSP90AB1 (heat shock protein 90 alpha family class B member 1)
- FBXL13 (F-box and leucine rich repeat protein 13)
- COG6 (component of oligomeric golgi complex 6)
- BAIAP2L1 (BAR/IMD domain containing adaptor protein 2 like 1)
- MAML3 (mastermind like transcriptional coactivator 3)
- ZFR (zinc finger RNA binding protein)
- BRD2 (bromodomain containing 2)
- ABCA1 (ATP binding cassette subfamily A member 1)
- RPS12 (ribosomal protein S12)
- UACA (uveal autoantigen with coiled-coil domains and ankyrin repeats)
- HDLBP (high density lipoprotein binding protein)
- ATG7 (autophagy related 7)
- F3 (coagulation factor III, tissue factor)
- DOCK5 (dedicator of cytokinesis 5)
- ANXA2 (annexin A2)
- GRAMD2B (GRAM domain containing 2B)
- WSB1 (WD repeat and SOCS box containing 1)
- STK17A (serine/threonine kinase 17a)
- IGF2 (insulin like growth factor 2)
- GBE1 (1,4-alpha-glucan branching enzyme 1)
- RALGAPA2 (Ral GTPase activating protein catalytic subunit alpha 2)
- SLC30A9 (solute carrier family 30 member 9)
- FRY (FRY microtubule binding protein)
- PFKFB4 (6-phosphofructo-2-kinase/fructose-2,6-biphosphatase 4)
- CLIP1 (CAP-Gly domain containing linker protein 1)
- WWC2 (WW and C2 domain containing 2)
- SOS1 (SOS Ras/Rac guanine nucleotide exchange factor 1)
- RPS2 (ribosomal protein S2)
- SSH2 (slingshot protein phosphatase 2)
- DDX17 (DEAD-box helicase 17)
- DDX42 (DEAD-box helicase 42)
- PJA2 (praja ring finger ubiquitin ligase 2)
- LOC112694756 (uncharaterized LOC112694756)
- ERBB4 (erb-b2 receptor tyrosine kinase 4)
- NLGN1 (neuroligin 1)
- NUFIP2 (nuclear FMR1 interacting protein 2)
- ARB2A (ARB2 cotranscriptional regulator A)
- GLS2 (glutaminase 2)
- AREG (amphiregulin)
- PAG1 (phosphoprotein membrane anchor with glycosphingolipid microdomains 1)
- UBE2H (ubiquitin conjugating enzyme E2 H)
- ATP2B1 (ATPase plasma membrane Ca2+ transporting 1)
- ANO6 (anoctamin 6)
- SEC31A (SEC31 homolog A, COPII component)
- KCNH8 (potassium voltage-gated channel subfamily H member 8)
- STK24 (serine/threonine kinase 24)
- TPM4 (tropomyosin 4)
- OSBPL8 (oxysterol binding protein like 8)
- FLNB (filamin B)
- MACF1 (microtubule actin crosslinking factor 1)
- NFAT5 (nuclear factor of activated T cells 5)

Decreased expression (100):
GRB10, ERO1A, ATOSA, MMAB, GPCPD1, SCD, HSP90AA1, SLC7A2, AGAP1, ESYT2, EPS8, NCOA3, FDPS, LGALS3, IGFBP3, USP3, KRT17, RAB11FIP1, MYO6, HMGCS1, BACE2, IFIH1, ARID4B, SMURF1, FAM107B,
CDYL, MYOF, TRA2A, BTG1, TXNRD1, ATXN2, ITGA5, SVIL, RBPJ, SREBF2, PDE4D, TNPO1, DSG2, PARD3, MUC16, ZNF644, PTGES2, ERBIN, SMG7, RIOK3, FOXO3, CYP51A1, NHSL1, S100A8, ITPRID2,
TCF7L2, WDR26, GPRC5A, OSBPL10, AHNAK, LRBA, AKAP13, KDM3A, HSP90B1, ACTN4, LDLR, TOP1, NPTN, PLAU, SNX9, KMT2C, ZMYND8, TAOK3, HNRNPC, PLAUR, FBXL20, CD2AP, H3-3B, PTPN12, ARHGAP26,
GPBP1, NDRG1, ATP1B1, GPATCH8, SRPK2, AGO2, ZNF292, RPS6, ISG15, NCOR2, SYNE2, RALA, FNBP1L, ABLIM1, CPNE8, LAMB3, TENT5A, GRB7, KDM5B, PPP2R2A, PMAIP1, PIAS1, SMCHD1, THOC2, FOXP1
